Organism: Homo sapiens
Source: Harmonizome dataset LINCS L1000 CMAP Chemical Perturbation Consensus Signatures
Set type: small molecule perturbation
Association: gene-small molecule associations by differential expression of gene following small molecule perturbation
Measurement: gene expression by L1000 assay

Increased expression (7):
- TLE3 (TLE family member 3, transcriptional corepressor)
- JAKMIP2 (janus kinase and microtubule interacting protein 2)
- SIRT3 (sirtuin 3)
- INSIG1 (insulin induced gene 1)
- SCD (stearoyl-CoA desaturase)
- ARHGAP32 (Rho GTPase activating protein 32)
- HMGCS1 (3-hydroxy-3-methylglutaryl-CoA synthase 1)

Decreased expression (6):
NR2F6, NFATC3, VPS28, TMC7, GAGE1, PUM2

Gene list: BRD-K43440986
